# BB-65-SY95_0.1uM

Organism: Homo sapiens
Source: Harmonizome dataset NIBR DRUG-seq U2OS MoA Box Gene Expression Profiles
Set type: drug perturbation
Association: gene-drug perturbation associations by differential expression of gene following drug perturbation
Measurement: gene expression by RNA-seq

Dose=0.1uM, 4-fluoro-N-(4-sulfamoylphenyl)benzenesulfonamide, Carbonic anhydrase inhibitor targeting CA1, CA2 (Novartis, 743904)

Increased expression (6):
- THOC6 (THO complex subunit 6)
- C20orf144 (chromosome 20 open reading frame 144)
- RPL30 (ribosomal protein L30)
- MYL12B (myosin light chain 12B)
- CRYAB (crystallin alpha B)
- SCARA3 (scavenger receptor class A member 3)

Decreased expression (17):
- EEF2KMT (eukaryotic elongation factor 2 lysine methyltransferase)
- DHRS2 (dehydrogenase/reductase 2)
- CCDC167 (coiled-coil domain containing 167)
- EDEM1 (ER degradation enhancing alpha-mannosidase like protein 1)
- DUSP18 (dual specificity phosphatase 18)
- GCC1 (GRIP and coiled-coil domain containing 1)
- CD70 (CD70 molecule)
- TRAPPC12 (trafficking protein particle complex subunit 12)
- HNRNPA2B1 (heterogeneous nuclear ribonucleoprotein A2/B1)
- SYCE1L (synaptonemal complex central element protein 1 like)
- AMOTL1 (angiomotin like 1)
- TNFAIP1 (TNF alpha induced protein 1)
- ID1 (inhibitor of DNA binding 1)
- DDX18 (DEAD-box helicase 18)
- TELO2 (telomere maintenance 2)
- POGK (pogo transposable element derived with KRAB domain)
- USP40 (ubiquitin specific peptidase 40)

Link: https://pubchem.ncbi.nlm.nih.gov/compound/743904
